# CPC013 HA1E 6H-BRD-A07614565-10.0

Organism: Homo sapiens
Source: Enrichr library LINCS L1000 Chem Pert
Set type: genes differentially expressed after treatment with a drug or compound
Resource: https://clue.io/

Up-regulated or higher (60):
- EPAS1 (endothelial PAS domain protein 1)
- CHRM5 (cholinergic receptor muscarinic 5)
- SNCA (synuclein alpha)
- EFCAB11 (EF-hand calcium binding domain 11)
- SMYD3 (SET and MYND domain containing 3)
- GRN (granulin precursor)
- TLCD3A (TLC domain containing 3A)
- ADH5 (alcohol dehydrogenase 5 (class III), chi polypeptide)
- ASRGL1 (asparaginase and isoaspartyl peptidase 1)
- APC2 (APC regulator of Wnt signaling pathway 2)
- ZNF862 (zinc finger protein 862)
- NPHP4 (nephrocystin 4)
- C5 (complement C5)
- GTF2H3 (general transcription factor IIH subunit 3)
- CPD (carboxypeptidase D)
- KXD1 (KxDL motif containing 1)
- ERAL1 (Era like 12S mitochondrial rRNA chaperone 1)
- CRAT (carnitine O-acetyltransferase)
- CASC3 (CASC3 exon junction complex subunit)
- CRY2 (cryptochrome circadian regulator 2)
- HSPH1 (heat shock protein family H (Hsp110) member 1)
- CCKBR (cholecystokinin B receptor)
- GYS1 (glycogen synthase 1)
- SLC27A3 (solute carrier family 27 member 3)
- IFT122 (intraflagellar transport 122)
- NPM1 (nucleophosmin 1)
- GADD45B (growth arrest and DNA damage inducible beta)
- APOE (apolipoprotein E)
- SMC1A (structural maintenance of chromosomes 1A)
- CCL25 (C-C motif chemokine ligand 25)
- RBM15B (RNA binding motif protein 15B)
- PAGR1 (PAXIP1 associated glutamate rich protein 1)
- CAMK2G (calcium/calmodulin dependent protein kinase II gamma)
- NKAPD1 (NKAP domain containing 1)
- VWA7 (von Willebrand factor A domain containing 7)
- ZC3H7B (zinc finger CCCH-type containing 7B)
- TRIM13 (tripartite motif containing 13)
- NRG1 (neuregulin 1)
- FLJ42627 (uncharacterized LOC645644)
- GAPDH (glyceraldehyde-3-phosphate dehydrogenase)
- PKP3 (plakophilin 3)
- CRTC3 (CREB regulated transcription coactivator 3)
- PRY (PTPN13 like Y-linked)
- CBLL1 (Cbl proto-oncogene like 1)
- RAD50 (RAD50 double strand break repair protein)
- SIRT3 (sirtuin 3)
- PTK2B (protein tyrosine kinase 2 beta)
- BIRC2 (baculoviral IAP repeat containing 2)
- JPT2 (Jupiter microtubule associated homolog 2)
- ABCD3 (ATP binding cassette subfamily D member 3)
- ARL4C (ARF like GTPase 4C)
- RFC2 (replication factor C subunit 2)
- PTN (pleiotrophin)
- RHOV (ras homolog family member V)
- EPOR (erythropoietin receptor)
- ABCA4 (ATP binding cassette subfamily A member 4)
- CEP85 (centrosomal protein 85)
- MELK (maternal embryonic leucine zipper kinase)
- NPM3 (nucleophosmin/nucleoplasmin 3)
- MTMR7 (myotubularin related protein 7)

Down-regulated or lower (19):
- ALDOA (aldolase, fructose-bisphosphate A)
- ATF7IP (activating transcription factor 7 interacting protein)
- ATP6V0C (ATPase H+ transporting V0 subunit c)
- BAHCC1 (BAH domain and coiled-coil containing 1)
- CACNA1I (calcium voltage-gated channel subunit alpha1 I)
- CEP72 (centrosomal protein 72)
- CLEC1B (C-type lectin domain family 1 member B)
- DDX3X (DEAD-box helicase 3 X-linked)
- DUSP3 (dual specificity phosphatase 3)
- GYG2 (glycogenin 2)
- IL13RA1 (interleukin 13 receptor subunit alpha 1)
- L1CAM (L1 cell adhesion molecule)
- LPGAT1 (lysophosphatidylglycerol acyltransferase 1)
- MAPKAPK2 (MAPK activated protein kinase 2)
- PDE4DIP (phosphodiesterase 4D interacting protein)
- PLPP1 (phospholipid phosphatase 1)
- RECK (reversion inducing cysteine rich protein with kazal motifs)
- STAT5B (signal transducer and activator of transcription 5B)
- TERF2IP (TERF2 interacting protein)
